Azlocillin-800 mg/kg in Saline-Rat-Kidney-1d
Rattus norvegicus, Enrichr library DrugMatrix

Set type: genes differentially expressed in rat or human cells and tissues after a compound
Resource: https://ntp.niehs.nih.gov/drugmatrix/

Up-regulated or higher (387):
RT1-Da, Slco1a8, Glod5, Sec23b, Ahcy, Lactb2, Tmem256, Txn1, Ran, Pah, Serp1, Cyp2c11, Spp2, Ubl3, Rbis, Ranbp9, Mrpl50, Htra1, Mcee, Trpm7, Atp1b1, Tmem223, Cltrn, Nlgn2, Luc7l2,
Map4k3, Dus1l, Tmem11, Tagln2, Atp5f1a, Klk1b3, Sec11a, Psmb4, Cyp4a8, Uqcrc2, C18h18orf32, Zfp36l1, Tceal9, Sult1c2a, Vps29, Gclc, Col6a3, Txnip, Rdh14, Higd2a, Cyp2c6, Sub1, Adi1, Uqcrh, Tbca,
Skic8, Zfp354a, Gusb, Psma2, Nek7, Nid2, Eif2s1, Rps3a, Comt, Mtarc2, Dram2, Gatm, Yrdc, Rpl13a, Gbe1, Slc2a5, Cmpk1, Herpud1, Mdh2, Cd48, Ankmy2, Igfbp3, Cox14, Kifc1, Rps20,
Babam2, Rpl39, Ltap1, Canx, Ythdf3, Fxyd2, LOC690109, Ndufb11, Dcn, Sar1b, C5h1orf210, Nlrp6, Aldh3a2, Upb1, Fmc1, Tspan12, Cln6, Pnrc2, Atp5mf, Mcrip2, Igfbp2, Dab2ip, Mrps33, Tgoln2, Col4a5,
Stmp1, Anpep, Ptpro, Timm13, Tm9sf1, Gstp1, Spns1, Pgrmc1, Psma6, Rps10, Vegfa, Hprt1, Pfdn5, Acadl, Cx3cl1, Actl6a, Rpl32, Mgp, Aspa, Kat2b, Polr2g, Commd6, Apoo, Lyz2, Aadat,
Rpl6, Prkar1a, Rpl12, Lrpprc, Cstb, Fam91a1, Ivd, Umod, Psma5, Trir, Arf4, Rbm10, Scrn2, Snx2, Mrpl28, Ptpn6, RGD1564906, Gclm, Uba3, Bzw1, Sod1, Cmbl, Trim35, Sparcl1, Pef1,
Bex3, Serf2, Hdip1, Pgcka1, Ppp1cc, Pdcd2, Get4, Txndc12, Nedd8, Dao, Ankrd10, Rpsa, Pdzk1ip1, Ndufa10l1, Uck1, Ncbp1, Fth1, Cdk1, UGT1A6, Hikeshi, Mrpl32, Cdc50a, Plpbp, Ndufb8, Ptcd3,
Rpl35a, Ehhadh, Abcb6, Nit2, Uqcc2, Fbp1, Tfam, Fh, Bcas2, Cib1, Mat2b, Cbfb, Galnt11, Rps17, Stard7, Mrpl15, Tmem14c, Gdi2, Cox5a, Cand1, Rab5a, Mrps23, Rbm8a, C5h1orf174, Npm1,
Ctsl, Cct2, Sdcbp, Mgat4b, Phb2, Gpx3, Spag9, Timm8a1, Fbxo22, Tpd52l2, Rab11a, Fgf9, Manba, Plcg1, Pebp1, Cxcl12, Ndufa5, Cr1l, Zfx, Sertad1, Use1, Anapc11, Polr2f, Erlin1, Aifm1,
Pdcd6ip, Selenoh, Bsg, Nt5e, Psph, Hspa5, Cycs, Rsrc2, Stk10, Adora3, Psme2, Scp2, Tff3, Son, Ggh, Calm3, Rida, Chchd3, Selenof, Crb3, Uba2, Tmem150a, Ppp1cb, Ankrd13c, Hsd17b10,
Wdr11, Unc50, Atp5f1c, Selenop, Mpc1, Cpeb4, S100a4, Hadhb, Rab29, Sparc, Tmed7, Rab5if, Ppp2ca, Dstn, Defb1, Napa, Unc93b1, Gsta3, Hnmt, Psmb3, Snrpb, Acsl4, Nipsnap1, Anxa1, Men1,
Psme4, Cops4, Srsf11, Bola1, Gc, Wapl, Prdx1, Psmb7, Nnt, Ppp1r1a, Rsl1d1, Washc3, Tmed2, Tmem252, Coq3, Auh, Grhpr, Xpo1, Ppp1ca, Slc25a4, Scoc, Bola3, Cdh1, Calm2, Atp6v0e2,
Odc1, Kdelr2, Nfe2l2, Timm23, Mrpl53, Laptm4b, Hspa8, Decr1, Mrps30, Rps5, Slc22a1, Fat1, Cox7b, Cfap20, Rps11, Rps6, Mgmt, Gnpnat1, Ccdc80, Pole4, Sdhd, Ldhal1, Emc3, Calb1, Fbln5,
Pnpt1, Mtmr6, Ube2b, Rps8, Ciao2a, Mmp14, Slco1a1, Clic5, Eif4a1, Prkd3, Hspe1, Itm2c, Acadm, Tarbp2, Bkgd, Hspbap1, Dusp11, Lage3, Rbp1, Lypla1, Taf11, Parp16, Eif5, Suclg1, Rbbp7,
Tm9sf2, Ndfip1, Wbp1l, Dnaja2, Hif1a, C1h11orf58, Mif, Rnf139, Ccn2, Tbce, Enpep, Mmp11, Isyna1, Cdo1, Cox18, Khk, Ndufs2, Pcbp4, Mgat1, Cltc, Cnn3, Hnrnpm, Pcca, Tmem222, Fbxw5,
Ndufv2, Sfpq, Nrep, Fahd2a, Ece1, Baz1b, Sephs2, Smndc1, Pgam1, Grpel1, Med21, Terf2ip

Down-regulated or lower (213):
Abcc4, Abhd14b, Acaa2, Acp5, Acsm2, Acss2, Acta2, Acy1, Adnp, Agpat1, Agxt2, Ak3, Akr1a1, Amfr, Anapc5, Appbp2, Atp5f1d, Atp5mc1, Atp5mc3, Atp6ap2, Atp6v1a, Atrnl1, Baat, Bach1, Banf1,
Brd2, Bri3, Btbd2, C13h1orf115, C1qbp, Camk2n1, Cbx6, Ccng1, Cd74, Chd3, Chst10, Ciapin1, Cisd1, Clcn1, Clp1, Clta, Cnpy3, Coa5, Copz1, Cotl1, Crtap, Cryab, Cryz, Csrp1, Ctdsp1,
Cux1-ps1, Cxxc5, Cyp2e1, Dcxr, Ddx24, Ddx6, Dennd4c, Dhrs11, Dusp3, Echs1, Eef1b2, Eef2, Eif4g2, Emb, Emc10, Epcam, Espn, Ethe1, Fnbp4, Folr1, Gabarap, Gars1, Glmp, Glul, Gstt3,
Guk1, H2az2, Hadh, Hbs1l, Hcfc1r1, Hibadh, Hmga2, Hoga1, Hrg, Hsbp1, Id2, Igfbp5, Immt, Ip6k1, Kcna2, Kdelr1, Kiaa1191, Krt7, Lad1, Lamp1, Larp4b, Ldha, Ldhd, LOC685548, Lrpap1,
Ltbp4, Macroh2a1, Maf1, Mag, Mbd3, Med25, Mgat3, Mgll, Micos10, Mpnd, Mpp1, Mpst, Mrfap1, Mrpl11, Mrpl16, Mrps12, Mrps16, Mrps5, Msrb1, Mtm1, Myh9, Ndrg1, Ndufb2, Ndufb5, Ndufs7,
Nherf1, Nit1, Npc2, Nptn, Nr2f2, Nrbp2, Nup37, Osgin1, Oxa1l, Oxr1, Pabir1, Palm2akap2, Pamr1, Pcbp1, Pccb, Pck1, Pdlim1, Pecr, Pgk1, Pkig, Pklr, Plbd2, Plpp3, Pnpla2, Polr2c,
Popdc2, Ppp2r1b, Prlr, Prph, Prss8, Psmc1, Psmc4, Psme1, Psmg1, PTHR1, Ptpn11, Pttg1ip, Pyroxd2, Rab3a, Rere, RGD1561181, RGD1565157, Rnaset2, Rpl23, Scnm1, Sdhb, Selenbp1, Septin4, Sf3a1, Sgta,
Shmt2, Slc17a5, Slc22a12, Slc22a18, Slc25a10, Slc48a1, Slc4a4, Slc7a9, Smagp, Smpd1, Snw1, Sort1, Srrm2, Swi5, Tacr1, Taldo1, Tcea3, Timm17a, Tjap1, Tln1, Tmed10, Tmem147, Tmlhe, Tns1, Tprg1l,
Tpt1, Trim28, Tspan3, Tubb4b, Uap1l1, Ube2z, Ubxn6, Urod, Usp5, Vps26a, Wbp2, Wsb2, Xylb
